Set: APOE
Organism: Homo sapiens
Source: Harmonizome dataset CM4AI KOLF21J CRISPRi Gene Perturbation Atlas
Set type: gene perturbation
Association: gene-gene perturbation associations by differential expression of gene A following perturbation of gene B
Measurement: gene expression by RNA-seq
apolipoprotein E. The protein encoded by this gene is a major apoprotein of the chylomicron. It binds to a specific liver and peripheral cell receptor, and is essential for the normal catabolism of triglyceride-rich lipoprotein constituents. This gene maps to chromosome 19 in a cluster with the related apolipoprotein C1 and C2 genes. Mutations in this gene result in familial dysbetalipoproteinemia, or type III hyperlipoproteinemia (HLP III), in which increased plasma cholesterol and triglycerides are the consequence of impaired clearance of chylomicron and VLDL remnants. Alternative splicing results in multiple transcript variants. [provided by RefSeq, Nov 2014] (NCBI Entrez Gene Database, 348)

Increased expression (247):
TRIM60, UCN, MS4A4A, SACK1A, BSND, DCAF4L1, TMEM151A, HES3, DEGS2, SIRPB1, MTTP, CARD18, PARP3, FGF23, VIT, LTBP2, PTPRH, OR1F1, PRB4, TAS2R3, GPR75, TMPRSS11F, FAM90A26, AGTR1, PDE7B,
SLC22A13, COL15A1, BFSP2, ACOT12, MPL, HLA-DPA1, PRR22, NMUR2, SLC22A9, CHRNA10, SLC10A6, S100A5, ADAT3, CX3CR1, FAM90A1, SIGLEC1, SLC30A2, OPRL1, MFAP5, GPR26, GIMAP2, SPINT3, SLC39A4, UBE2U, PANO1,
GOLGA6L4, LRTM3, FREY1, ELOA2, CFAP157, CCN6, GUCY1A1, MYOCOS, GPX5, VN1R1, SPI1, RHCG, CFAP107, SEPTIN12, IHO1, SPATA31H1, CIMIP2C, ERLN, TBC1D3I, WASL-DT, LINC02798, SRARP, C20orf204, MYMK, GLYATL1B,
FMOD, PDC, PRG4, WNT9B, GDF6, SHC4, C6, PTCHD3, ARMS2, PRR18, TLR8, C1orf162, HNF1A, RNF183, GATA4, C20orf202, RSPH4A, APOBEC3A, CYP2C9, PAPOLB, FOXC2, RAB36, FCMR, GRAP, DYNLRB2,
FCGR2A, TBC1D26, EFCAB3, EFCAB9, TNN, ADGRA1, CXCR4, PTGIR, CAMK2A, CALHM3, SERINC4, PLBD1, NXNL1, OR56A4, KIF4B, TFAP2B, CCL27, KLF1, TMEM132D, EREG, TCEA3, RNF112, RGS13, ALDH3B1, MAB21L3,
AICDA, FCRLB, PRSS37, SLC38A3, BCL2L15, SH2D1B, IGIP, SMPD3, GOLGA8R, FGB, OCM, PRPH, COX6A2, MUCL1, RASGRP3, OR52K1, SERPINA5, TEKT5, CER1, SIAH3, KLK12, PDK4, CARNS1, IL37, CACNG3,
MMP12, HOXD13, PADI6, IL10RA, MMP1, TSSK1B, CLEC2A, OR56B1, LRRC74B, NLRP14, DBH, STMND1, ACSM2A, ASCL3, KIF19, SUN3, FADS6, FUT3, ASCL1, ASPG, ZFP3, TMC7, LRRC27, GREB1, CBX4,
TMPRSS9, PML, SELENOW, GATAD1, PSTPIP1, FARP1, LMOD1, NTMT2, MACIR, TMEM14A, EEF1D, SRF, PLEKHD1, TBCEL, DCAF11, ZBBX, IL10RB, GRK7, YY2, FBXO11, RNF150, ADSS2, OCIAD2, NOVA2, HMSD,
LYRM1, USP45, CCDC158, SULT1C4, LXN, CEP104, SMIM10L2A, SLC35F6, NIPA1, CHCHD4, CCDC85B, PLXDC1, BTBD18, VWA5B1, ARMC1, ZCCHC10, SREK1IP1, BCL6B, EHD3, P3H1, PPM1L, PPP2R1A, DPF2, KCTD11, XK,
SORCS2, COPB1, LRP5, LYPD6B, ICE2, GPSM2, ETV6, PLAU, VAMP7, ZHX2, POLH, TBC1D19, ZNF773, DPCD, IRAG1, REXO1, TRIM26, PCNX1, TP53I13, AOAH, CCDC68, SHISAL2A

Decreased expression (134):
- NLRP7 (NLR family pyrin domain containing 7)
- LRRC73 (leucine rich repeat containing 73)
- F11 (coagulation factor XI)
- EDAR (ectodysplasin A receptor)
- MEI1 (meiotic double-stranded break formation protein 1)
- ANO3 (anoctamin 3)
- ACRBP (acrosin binding protein)
- CD48 (CD48 molecule)
- ENTPD3 (ectonucleoside triphosphate diphosphohydrolase 3)
- KCNIP3 (potassium voltage-gated channel interacting protein 3)
- TTLL2 (tubulin tyrosine ligase like 2)
- KCNK15 (potassium two pore domain channel subfamily K member 15)
- AMDHD1 (amidohydrolase domain containing 1)
- ZNF502 (zinc finger protein 502)
- LEP (leptin)
- TNFSF4 (TNF superfamily member 4)
- MYO1G (myosin IG)
- BMX (BMX non-receptor tyrosine kinase)
- APOE (apolipoprotein E)
- OSGIN1 (oxidative stress induced growth inhibitor 1)
- WNT3A (Wnt family member 3A)
- HTR6 (5-hydroxytryptamine receptor 6)
- GBX2 (gastrulation brain homeobox 2)
- LOC390937
- SRL (sarcalumenin)
- ADCYAP1R1 (ADCYAP receptor type I)
- CD247 (CD247 molecule)
- FCSK (fucose kinase)
- FSHR (follicle stimulating hormone receptor)
- PEAR1 (platelet endothelial aggregation receptor 1)
- TEX29 (testis expressed 29)
- INHBA (inhibin subunit beta A)
- AP5Z1 (adaptor related protein complex 5 subunit zeta 1)
- CCR6 (C-C motif chemokine receptor 6)
- UPK2 (uroplakin 2)
- CYP46A1 (cytochrome P450 family 46 subfamily A member 1)
- ILDR1 (immunoglobulin like domain containing receptor 1)
- LHX8 (LIM homeobox 8)
- POMT2 (protein O-mannosyltransferase 2)
- MIGA2 (mitoguardin 2)
- JUNB (JunB proto-oncogene, AP-1 transcription factor subunit)
- MRPL35 (mitochondrial ribosomal protein L35)
- PRMT8 (protein arginine methyltransferase 8)
- SH2D2A (SH2 domain containing 2A)
- VSTM2B (V-set and transmembrane domain containing 2B)
- PRRT1 (proline rich transmembrane protein 1)
- SEC61B (SEC61 translocon subunit beta)
- ZSCAN18 (zinc finger and SCAN domain containing 18)
- ADH4 (alcohol dehydrogenase 4 (class II), pi polypeptide)
- VWC2L (von Willebrand factor C domain containing 2 like)
- ZDHHC11B (zDHHC palmitoyltransferase 11B (putative))
- NR1D1 (nuclear receptor subfamily 1 group D member 1)
- TOMM40L (translocase of outer mitochondrial membrane 40 like)
- HDAC4 (histone deacetylase 4)
- QPCT (glutaminyl-peptide cyclotransferase)
- TSNARE1 (t-SNARE domain containing 1)
- VPS13C (vacuolar protein sorting 13 homolog C)
- CAMK2D (calcium/calmodulin dependent protein kinase II delta)
- DPY19L3 (dpy-19 like C-mannosyltransferase 3)
- RHD (Rh blood group D antigen)
- PRTFDC1 (phosphoribosyl transferase domain containing 1)
- LYSMD2 (LysM domain containing 2)
- ANXA11 (annexin A11)
- TRMU (tRNA mitochondrial 2-thiouridylase)
- CACUL1 (CDK2 associated cullin domain 1)
- NDRG2 (NDRG family member 2)
- CCDC93 (CCC complex scaffolding subunit CCDC93)
- PF4 (platelet factor 4)
- KCNJ11 (potassium inwardly rectifying channel subfamily J member 11)
- ADCY4 (adenylate cyclase 4)
- PLA2G12A (phospholipase A2 group XIIA)
- CCDC62 (coiled-coil domain containing 62)
- NPHP1 (nephrocystin 1)
- DNAJB9 (DnaJ heat shock protein family (Hsp40) member B9)
- DENND6B (DENN domain containing 6B)
- ZNF843 (zinc finger protein 843)
- TGIF1 (TGFB induced factor homeobox 1)
- TTPA (alpha tocopherol transfer protein)
- CYGB (cytoglobin)
- ZSCAN22 (zinc finger and SCAN domain containing 22)
- BCAR3 (BCAR3 adaptor protein, NSP family member)
- MYO1E (myosin IE)
- STX12 (syntaxin 12)
- GDE1 (glycerophosphodiester phosphodiesterase 1)
- CMTM7 (CKLF like MARVEL transmembrane domain containing 7)
- DNMT1 (DNA methyltransferase 1)
- BIVM (basic, immunoglobulin-like variable motif containing)
- ARHGDIG (Rho GDP dissociation inhibitor gamma)
- PIWIL2 (piwi like RNA-mediated gene silencing 2)
- PCDHGA6 (protocadherin gamma subfamily A, 6)
- GNPTAB (N-acetylglucosamine-1-phosphate transferase subunits alpha and beta)
- ESRRA (estrogen related receptor alpha)
- YAP1 (Yes1 associated transcriptional regulator)
- FBXO44 (F-box protein 44)
- RXYLT1 (ribitol xylosyltransferase 1)
- TLR3 (toll like receptor 3)
- CCDC7 (coiled-coil domain containing 7)
- PIGF (phosphatidylinositol glycan anchor biosynthesis class F)
- ATP6V1E2 (ATPase H+ transporting V1 subunit E2)
- FGFR1OP2 (FGFR1 oncogene partner 2)
- C14orf119 (chromosome 14 open reading frame 119)
- ALKBH3 (alkB homolog 3, alpha-ketoglutarate dependent dioxygenase)
- CNNM1 (cyclin and CBS domain divalent metal cation transport mediator 1)
- PPIL2 (peptidylprolyl isomerase like 2)
- MTF2 (metal response element binding transcription factor 2)
- RANBP9 (RAN binding protein 9)
- PHEX (phosphate regulating endopeptidase X-linked)
- AIM2 (absent in melanoma 2)
- POU6F2 (POU class 6 homeobox 2)
- MAP4K2 (mitogen-activated protein kinase kinase kinase kinase 2)
- SLC25A35 (solute carrier family 25 member 35)
- ECD (ecdysoneless cell cycle regulator)
- UNC80 (unc-80 subunit of NALCN channel complex)
- TBC1D15 (TBC1 domain family member 15)
- ACTR6 (actin related protein 6)
- SLC29A2 (solute carrier family 29 member 2)
- ZNF440 (zinc finger protein 440)
- NPIPB11 (nuclear pore complex interacting protein family member B11)
- TNFRSF10A (TNF receptor superfamily member 10a)
- RRP8 (ribosomal RNA processing 8)
- DRC11 (dynein regulatory complex subunit 11)
- H1-1 (H1.1 linker histone, cluster member)
- PTPDC1 (protein tyrosine phosphatase domain containing 1)
- SLF2 (SMC5/6 complex localization factor 2)
- PPP2R5E (protein phosphatase 2 regulatory subunit B'epsilon)
- ANKRD9 (ankyrin repeat domain 9)
- ACP5 (acid phosphatase 5, tartrate resistant)
- ERN1 (endoplasmic reticulum to nucleus signaling 1)
- CCDC138 (coiled-coil domain containing 138)
- ZNF253 (zinc finger protein 253)
- PLEKHA8 (pleckstrin homology domain containing A8)
- ERC2 (ELKS/RAB6-interacting/CAST family member 2)
- HCN4 (hyperpolarization activated cyclic nucleotide gated potassium channel 4)
- RPS6KB1 (ribosomal protein S6 kinase B1)
